Organism: Homo sapiens
Source: Harmonizome dataset LINCS L1000 CMAP CRISPR Knockout Consensus Signatures
Set type: gene perturbation
Association: gene-gene associations by differential expression of gene A following perturbation of gene B
Measurement: gene expression by L1000 assay

Increased expression (250):
LYZ, POLE2, HS2ST1, LGALS13, SUZ12, RBM3, AKR7A2, DCXR, DLGAP5, IKZF1, LSM5, RPA3, RPS5, SRGN, SNX10, MAD2L1, CCNA2, SLC37A4, TRMT5, CD2, KIF20A, SPC25, CASP10, BIRC5, SMC1A,
TMX1, AKR7A3, NIPSNAP2, LAPTM4B, PSRC1, NUSAP1, SRC, GSAP, TXNIP, COPS4, SUB1, TMEM106B, KIF18B, MMP12, HNMT, NUP37, DCK, HADHA, FGFR3, NHERF1, IGFBP1, ZDHHC4, IMPA2, OIP5, TMEM38B,
COL1A2, STMN1, COPS7A, TMEM14B, MCM6, ITGB3BP, ELOVL6, TIA1, CDK1, OGFOD3, ALDH1A2, RACGAP1, RAPSN, LBR, PRDX2, VCAM1, INSIG1, TMEM106C, YEATS4, C1QA, HS3ST1, SIRT3, GLOD4, VWF, AKAP8,
GZMA, CHEK2, ALDOC, KIF15, AKAP7, HMMR, CDCA4, HMGB2, IKBKE, RNASEH2A, PRKDC, NEK2, TMPO, ASF1B, PSPH, CEP55, EML4, UAP1, PRIM1, AARS1, SLA, BUB1, PMF1, BCL2, ASH2L,
NSL1, CSRP3, AGA, NQO2, COMMD8, HMGB1, NUP160, ACTL6A, SELENOF, GSTO1, CASP4, BGN, NDC80, ITIH2, NTS, CBX3, NBL1, DMBT1, MGP, GLUL, TFPI, GIMAP5, MCM5, TMEM135, AURKB,
PTPN2, RBX1, CPD, CCL20, SLC6A8, PRKCB, RANBP1, ALG6, CKAP2, SMCHD1, VBP1, RRM2, NQO1, ACACA, KIF14, APOC2, SERPINF1, FCER1G, PPA2, MUC4, MCUB, C1QB, BMI1, EXOSC8, PRUNE1,
ARFGAP3, HOXC6, CD3D, DLK1, PSMD10, ALDH9A1, SKIC8, LCP2, CTNNAL1, ELAVL1, FAM3C, EAPP, CXCL9, GSTT1, CDCA3, PPP2R3C, HDAC1, LMNB1, TSPAN6, ENO2, CCL4, MICU2, FBXO3, NEIL3, RESF1,
ALOX5AP, BEX1, GUCY2C, LAMA4, NPM3, CBR3, GLG1, APOBEC3B, ELANE, DPYD, CYP3A5, CCNB2, RAB20, CDKN3, NUCKS1, NFATC3, ANP32E, CDC42EP4, SPTLC1, HPF1, SDHAF3, CKS1B, HOXA11, GNPAT, PFKL,
NMU, CPOX, PIR, METTL4, SRP9, SLC19A1, KLHDC2, NMT2, C4BPA, DDHD2, IL27RA, GALNT12, EXTL2, NCAPD3, RNASE6, MRPL12, RRM1, KDELR2, PCGF2, ANGEL2, USP1, ECI2, POLB, RERE, PSMB3,
RAD51AP1, ZNF443, ALDH4A1, HMGN2, KIF11, GOLPH3L, HCLS1, NDUFA5, TAF9B, ENC1, EIF2AK2, LRRC40, CAPZA2, AZF1, EZH2, GLB1, FBXO5, HGSNAT, NREP, ABHD10, EI24, ARG2, TK1, UBE2E3, ZDHHC6

Decreased expression (250):
GNAS, TFPI2, HSPA1A, MX1, HMOX1, IER5, FLRT3, SSBP2, CHAC1, CXCL12, PEG10, IFI27, NPY1R, HTRA1, AREG, GPRC5A, CDKN1A, CRYAB, CTSD, GADD45A, KRT7, RND3, MGLL, IFI6, MAP7,
UCHL1, AMOTL2, SEMA3C, HSPA2, AZGP1, MFAP5, ATF3, TACSTD2, BEX4, NRCAM, OLFML2A, SGCE, ARHGAP29, MVP, SLPI, PLK2, SIK1, TPBG, IFI44L, ASS1, RRS1, PERP, CSRP2, TENT5A, MIR22HG,
SCGB2A2, CLIC5, CA2, PPP1R15A, IFIT1, RFTN1, SLC38A1, PFKFB3, BASP1, ZIC1, SOX11, AMIGO2, IRF7, DNAJB2, KLF6, SERPINB5, GREM1, H2BC5, ADH1B, PLAAT3, CCND3, ISG15, RRAGD, SAMD4A, FHL2,
AHNAK2, GEM, FOLR1, GULP1, AUTS2, DDX21, CLTB, SCGB2A1, NEBL, ZMAT3, TRIM22, CEBPB, KRT23, MAP1LC3B, GUCY1A1, SNAI2, FIS1, AQP3, OAS3, BTG1, ECM1, LARP6, HSPB8, INHBB, MAF,
AKR1C2, TSC22D2, AKR1B1, VPREB1, KLF5, IPO13, ABCA8, SMAD7, PTK2B, ARMCX1, IRS2, ZNF91, DKK3, RRAD, PPL, EML1, MKNK2, KRT81, STC2, LGALS3BP, C14orf132, PXDC1, CYP4B1, VLDLR, DNAJC12,
HSPA6, RABAC1, SCGB1D2, PTP4A1, LPAR1, SERPINB8, KLF4, MAP7D1, S100A10, ADIRF, KRT14, ADAMTS1, JMJD6, SCG5, L1CAM, TCF7L1, IGF1R, TGFBI, BLNK, TNNT1, CADM1, LMCD1, LRRFIP1, PINK1, TUFT1,
ANXA1, PRSS23, PABPC4, MEIS1, OXTR, TRIP6, ZBED2, TNFRSF12A, CDV3, AKAP9, EHD3, MICAL1, ACKR3, DEPTOR, GPC4, TNFRSF10B, GALNT14, ANK2, GPM6B, PLIN2, PLSCR3, PTK2, TIPARP, PDGFD, KLK5,
FKBP11, CLEC3B, YPEL5, FHL1, IGFBP6, CYB5A, BAMBI, INHBA, C3, BTG2, THBS3, SLIT1, WDR7, OPTN, TNIP1, SGK1, SCPEP1, SRPX, PMEPA1, VCL, PGBD5, LDB3, PCDH9, LUM, KRT6A,
BMP7, DNAJC2, MYC, CD37, UCP2, TSPYL5, SEMA5A, ELF4, LIMCH1, CYB5R2, NOTCH1, ARPC1B, IFI44, DAXX, TPD52L1, PHLDA2, FN1, STK10, COL14A1, SLC7A5, CCN3, G0S2, OAS1, WIPI1, FABP5,
EIF6, IL6, FBLN5, STK38, SLC12A2, PPP2R3A, BTF3P11, SIRPA, NDEL1, BAX, SH3BGR, TAC1, MYO1B, CRISP3, JUP, KANK1, ECM2, LBH, GALNT2, RASGRP3, GAS6, ADAMTS5, ISG20, SMURF1, DDR2

Gene set: IRF4
interferon regulatory factor 4. The protein encoded by this gene belongs to the IRF (interferon regulatory factor) family of transcription factors, characterized by an unique tryptophan pentad repeat DNA-binding domain. The IRFs are important in the regulation of interferons in response to infection by virus, and in the regulation of interferon-inducible genes. This family member is lymphocyte specific and negatively regulates Toll-like-receptor (TLR) signaling that is central to the activation of innate and adaptive immune systems. A chromosomal translocation involving this gene and the IgH locus, t(6;14)(p25;q32), may be a cause of multiple myeloma. Alternatively spliced transcript variants have been found for this gene. [provided by RefSeq, Aug 2010] (NCBI Entrez Gene Database, 3662)
Link: https://ncbi.nlm.nih.gov/gene/3662
